CPC012 PC3 6H-st056792-10.0
Homo sapiens, Enrichr library LINCS L1000 Chem Pert

Set type: genes differentially expressed after treatment with a drug or compound
Resource: https://clue.io/

Up-regulated or higher (91):
ANKRA2, BAP1, MELK, BSPRY, PTK2B, UBE3B, AMZ2, UBE2C, ATG4B, FLNA, SYNGR3, AKAP9, PTPRC, CNGB3, AASS, BNC2, CENPC, ALDOB, AZGP1P1, CASKIN2, SMC1A, AKAP8L, ERLIN1, CCKBR, CNTN1,
ASXL2, YJU2, AKR1C3, HSPH1, CDC40, FABP5, CLN3, BATF, CDHR1, P4HTM, TMEM97, RFX1, SMNDC1, IGHM, STIMATE, HEBP1, POLD4, CAPN10, IKBKE, FN1, TM9SF3, CACNA1D, EYA1, C5, DNAI2,
CCL25, CRKL, GPR137B, PHGDH, HLTF, SOX11, S100A13, AMT, DDX18, CTSA, RITA1, AURKA, PAGR1, HNF4G, DICER1, HSP90B1, EDA, CEP135, UBQLN2, RHOV, HLF, ANKRD12, HADHA, NREP, SZRD1,
TBXA2R, ACAA2, NOTCH1, KLHL35, POLG2, MNAT1, BFSP2, ERG, CAPZA2, EP300, ANGEL2, CDKN2A, DNASE1L1, NAXD, DSG2, ZNF586

Down-regulated or lower (100):
- BBS10 (Bardet-Biedl syndrome 10)
- KCND3 (potassium voltage-gated channel subfamily D member 3)
- ATP2B3 (ATPase plasma membrane Ca2+ transporting 3)
- ADRB3 (adrenoceptor beta 3)
- DAXX (death domain associated protein)
- COX7B (cytochrome c oxidase subunit 7B)
- MVB12B (multivesicular body subunit 12B)
- ZNF783 (zinc finger protein 783)
- GFPT1 (glutamine--fructose-6-phosphate transaminase 1)
- ZNF787 (zinc finger protein 787)
- NUP188 (nucleoporin 188)
- COPZ1 (coat protein complex I subunit zeta 1)
- KIF18B (kinesin family member 18B)
- ZSCAN16 (zinc finger and SCAN domain containing 16)
- FAM53B (family with sequence similarity 53 member B)
- CARMIL1 (capping protein regulator and myosin 1 linker 1)
- ARID5B (AT-rich interaction domain 5B)
- NPAS2 (neuronal PAS domain protein 2)
- DDX3X (DEAD-box helicase 3 X-linked)
- PTPRF (protein tyrosine phosphatase receptor type F)
- CDC14B (cell division cycle 14B)
- ZZEF1 (zinc finger ZZ-type and EF-hand domain containing 1)
- ZNHIT3 (zinc finger HIT-type containing 3)
- ITGA2B (integrin subunit alpha 2b)
- NUS1P3 (NUS1 pseudogene 3)
- ANGEL2 (angel homolog 2)
- ARHGAP35 (Rho GTPase activating protein 35)
- BHLHE40 (basic helix-loop-helix family member e40)
- FXYD6 (FXYD domain containing ion transport regulator 6)
- PPFIBP2 (PPFIB scaffold protein 2)
- ATF1 (activating transcription factor 1)
- RECK (reversion inducing cysteine rich protein with kazal motifs)
- CLDN7 (claudin 7)
- RAC2 (Rac family small GTPase 2)
- INTS3 (integrator complex subunit 3)
- ADAMTS7 (ADAM metallopeptidase with thrombospondin type 1 motif 7)
- CALU (calumenin)
- ZNHIT6 (zinc finger HIT-type containing 6)
- GUF1 (GTP binding elongation factor GUF1)
- HBS1L (HBS1 like translational GTPase)
- SHTN1 (shootin 1)
- ZSCAN12 (zinc finger and SCAN domain containing 12)
- ATP2B1 (ATPase plasma membrane Ca2+ transporting 1)
- OR7A5 (olfactory receptor family 7 subfamily A member 5)
- ZNHIT2 (zinc finger HIT-type containing 2)
- CHRNG (cholinergic receptor nicotinic gamma subunit)
- ASAP3 (ArfGAP with SH3 domain, ankyrin repeat and PH domain 3)
- ANAPC5 (anaphase promoting complex subunit 5)
- BMP7 (bone morphogenetic protein 7)
- EYA2 (EYA transcriptional coactivator and phosphatase 2)
- PPP1CA (protein phosphatase 1 catalytic subunit alpha)
- IPO9 (importin 9)
- PGGT1B (protein geranylgeranyltransferase type I subunit beta)
- COX7A2 (cytochrome c oxidase subunit 7A2)
- ZYX (zyxin)
- CTTN (cortactin)
- NRCAM (neuronal cell adhesion molecule)
- LYRM1 (LYR motif containing 1)
- OR10J1 (olfactory receptor family 10 subfamily J member 1)
- PPIA (peptidylprolyl isomerase A)
- ZNF79 (zinc finger protein 79)
- ETAA1 (ETAA1 activator of ATR kinase)
- LSM14A (LSM14A mRNA processing body assembly factor)
- SMYD3 (SET and MYND domain containing 3)
- PPP2R5D (protein phosphatase 2 regulatory subunit B'delta)
- TMEM94 (transmembrane protein 94)
- PTMA (prothymosin alpha)
- GJB3 (gap junction protein beta 3)
- RADX (RPA1 related single stranded DNA binding protein, X-linked)
- B4GALT4 (beta-1,4-galactosyltransferase 4)
- MAPKAPK2 (MAPK activated protein kinase 2)
- HUS1 (HUS1 checkpoint clamp component)
- KATNA1 (katanin catalytic subunit A1)
- ALDH9A1 (aldehyde dehydrogenase 9 family member A1)
- IDH1 (isocitrate dehydrogenase (NADP(+)) 1)
- ID4 (inhibitor of DNA binding 4)
- DTX2 (deltex E3 ubiquitin ligase 2)
- AURKA (aurora kinase A)
- ACAA2 (acetyl-CoA acyltransferase 2)
- EN1 (engrailed homeobox 1)
- AMACR (alpha-methylacyl-CoA racemase)
- ITM2B (integral membrane protein 2B)
- SOS2 (SOS Ras/Rho guanine nucleotide exchange factor 2)
- MFSD1 (major facilitator superfamily domain containing 1)
- CLEC1B (C-type lectin domain family 1 member B)
- NPRL3 (NPR3 like, GATOR1 complex subunit)
- ABCD3 (ATP binding cassette subfamily D member 3)
- NOS3 (nitric oxide synthase 3)
- DLEC1 (DLEC1 cilia and flagella associated protein)
- API5 (apoptosis inhibitor 5)
- DYRK1B (dual specificity tyrosine phosphorylation regulated kinase 1B)
- TP53BP1 (tumor protein p53 binding protein 1)
- ITIH4 (inter-alpha-trypsin inhibitor heavy chain 4)
- HNRNPH3 (heterogeneous nuclear ribonucleoprotein H3)
- AASDHPPT (aminoadipate-semialdehyde dehydrogenase-phosphopantetheinyl transferase)
- ID3 (inhibitor of DNA binding 3)
- ACOT7 (acyl-CoA thioesterase 7)
- ARID3B (AT-rich interaction domain 3B)
- ARL2BP (ARF like GTPase 2 binding protein)
- ARHGAP33 (Rho GTPase activating protein 33)
